Gene list: colon cancer DOID-219 mouse GSE63032 sample 661
Species: Mus musculus
Database: Enrichr library Disease Perturbations from GEO
Study: GSE63032
Set type: genes differentially expressed in disease samples or models against controls
Resource: http://www.ncbi.nlm.nih.gov/geo/

Up-regulated or higher (372):
Lnx2 Pira2 Ucp2 Lyz2 Fcgr2b Sik1 Dct Tlr7 Gda Clec4a1 Asns Irs2 Cd24a Rassf4 Tmtc1 Plscr1 Zfp697 Nr4a1 Myh7 Serpina3n Ccl8 Adgrd1 Itgb3 Pvr Alox5ap
Itgam Pirb Adam22 Cd163 Klhl2 Mmp14 Myot Adamts1 Rarres2 Ifi202b Slc3a2 H19 Ecm1 Tgfbr2 AI607873 Jaml Ahsg Fcna Fosl2 Tmem100 Cbr2 Spock2 Cd68 Tlr13 Rnase2a
Clec4d Slc9a9 C5ar1 Sod3 Sfrp1 Ccdc192 Man1a AI593442 Prg4 Scgb3a1 Htra4 Rhou Gfpt2 Eln Cmklr1 Igsf6 Tmem176b Cyp1b1 Pgm3 Ifi211 Itih4 Ccl6 P4ha3 Mgst1 Lcn2
Hmox1 Plvap Enpp3 Plin2 Scara3 Myd88 C3ar1 Medag Dnajc3 Wfdc17 Manf Gpm6b Litaf Laptm5 Nxpe5 Ctsl Cyp2e1 Hp Sorbs3 Col6a3 Apbb1ip Olfml2b Apod Uap1 Dpt
Rgs2 Tent5a Cxcl13 Slc10a6 Ms4a6b Gcnt2 Trf C1qa C1rb Casp4 Hcn1 Mmp19 Ms4a6c Tgm2 Pknox2 Lrp1 Rassf2 Slc39a14 Csf2rb Mt1 Gpx3 Cxcl14 Pirt Sting1 Npl
Cd300ld5 Vwf Apold1 Pnp Xdh Mt2 Tnfrsf1a Tyrobp Ret Pi16 Vcan Slit3 Lrg1 Ifi205 Slc43a1 Bcl3 Spon1 Hsd11b1 Fkbp5 Ly6a Ccdc80 Rrad Ms4a6d Rasgef1b Pros1
Aebp1 Ctla2a P2rx1 Lgals3 Nbl1 B4galt1 Phyhd1 Mpeg1 Fam107a Fcer1g Il1rl2 Map3k6 Igf1 Ier3 Pde3b Atf3 Ms4a4a Eps8 Tmem45a Tppp3 Fas Rnase1 Cfp Srpx Cd53
Clca1 C4b Has2 Alpl Kcnk6 Myc Serpine2 Lypd8l Cfh Pla2g7 Cp Ctnnal1 Olfml3 Pf4 Lrrc8c Icam1 Zfp809 Ch25h Atp8b1 Il1r1 F5 Mrc1 Entpd1 Anpep Mmp2
Slc6a12 Isyna1 Cdo1 Lyve1 Tnfaip6 Chi3l1 Igsf10 Serpina3k Atp6v0d2 Efemp1 Saa3 Clmp Fah Abhd1 Ttyh1 Serpinb8 Mgp Gas6 Mir675 Fosb Adamts15 Smim3 Vsig4 Ackr2 Cnmd
Ccl19 Ddr2 Pla2g12a Cyb561 C1s1 Gp9 Man2a1 Fetub C1s2 S1pr3 Ccl9 Dpep1 Slc2a3 Chac1 Sbno2 Adamtsl2 Syt12 Ifi27l2a Fam117b Cd63 Irak3 Mrap2 Sdf2l1 Fbxo31 Mmp27
Stat3 Timp1 Ppbp B4galt5 Plek Pld1 Soat1 Tmem38b Ca13 Rbp4 Bnip3 Slco2b1 Slco2a1 Slc7a8 C1qc Spp1 Tcf23 Gpnmb Selp Cfhr2 Ggt5 Mpzl2 Cysltr1 Phka1 Pnp2
Cd302 Pgf Inhba Klf4 Errfi1 Trim68 Sema5a Cebpd C1qb Tlr8 Igfbp4 Oas2 Serpina3h Ifitm1 Ms4a7 Cxcr2 Clca2 F13a1 Cdkn1a Gbp11 Clec10a Atg13 Lilra6 Gem Mafb
Enc1 P2ry12 Uck2 Adgrg1 Il33 Mapk4 Egfr Il4ra Irs1 Serpina3f Nfil3 Col3a1 Osmr Dpep2 Tmem176a Atp9a C1ra Lox Fos Serpinb1c Clu Scd1 Htra3 C4a Il17ra
Clec4a3 Sat1 Serping1 Gprc5a Lrrc52 Hal Thbs1 AF251705 Ada Abi3bp Arpc1b Rbms3 Nr4a3 Fbln1 A4galt Pdzd2 Pi15 Ang C3 Ctss Vwa3a Rhoj Mmp3 Fgl2 Stc1
Lbp Nr1h3 Tubb1 Aldh1a2 Csf2rb2 Ptgs2 Cfb Serpina3c Fxyd5 Ca4 Nfasc Tlcd1 Slc16a14 Ms4a8a Prkar2b Hpse Cyp7b1 Fhl1 Mctp1 Ctsk Comt Adamts2

Down-regulated or lower (228):
3110040M04Rik 3425401B19Rik Abca8a Actr3b Adra1a Adss1 Agtr1a Akr1c14 Akr1c19 Angpt2 Aplnr Aqp6 Asb12 Asb2 Asb5 AW112010 B3galt2 BC022713 BC023105 BC028528 Bcl6b Bhlhe41 Bmp10 Bmp4 Btbd35f12
Btbd35f2 Btbd35f5 Camk2g Carns1 Casq1 Casq2 Cavin2 Ccdc141 Ccnd1 Cd274 Cd74 Cdnf Cenpa Ces1d Chek2 Ciart Clasp1 Cmbl Coq8a Cpxm2 Crhr2 Cxcl9 D630028G08Rik Dbp Ddah1
Dhrs7c Doc2g Efnb3 Egf Eno3 Hlf Fam78a Fam81a Fblim1 Fbxl22 Fdft1 Fgf16 Fkbp4 Flvcr2 Fscn1 Gbp3 Gbp4 Gbp5 Gbp7 Gm10413 Gm10670 Gm14632 Gm16405 Gm20747 Gm20806
Gm20809 Gm20815 Gm20831 Gm20852 Gm20854 Gm20865 Gm20877 Gm20917 Gm2237 Gm3002 Gm4841 GMCL1L Gnb3 Gpr22 Grb14 H2-Aa H2-Ea Hdac11 Hopx Hrc Hspb3 Htra1 Ifi203 Ifngr2 Igkc
Igkv4-59 Igkv4-70 Igsf1 Il15 Inmt Ipo13 Iqgap2 Itgb6 Itgbl1 Kcnip2 Kcnn2 Kit Klhl30 Krt222 Ky Lbh Lgi1 Lmod3 Lrrc14b Lrtm1 Lsmem1 Lynx1 Meig1 Mest Mhrt
Mir181b-2 Mlf1 Mmp15 Mpc2 Mpped2 Mrgprh Mup6 Myl1 Myl2 Mylk4 Nav2 Ndrg4 Necab1 Nrep Nt5c1a Nt5dc2 Ogn Or1j18 Or4a70 Or4k36 Or4k38 Or52a24 Or5h25 Or5p61 Or6c203
Or8b1b Osgepl1 Pcbd1 Pde1c Per3 Pfkfb1 Pgam2 Phlda1 Pla2g2d Pla2g5 Plaat3 Potefam3a Prkab2 Prl3d3 Prnd Prr33 Ptcd3 Ptges3l Rbfox1 Retnla Rgs6 Rnls Rps6ka2 Rxfp1 Scgb1c1
Scin Scn4a Sgo2a Sh2d4a Slc36a2 Sly Smim20 Smtn Snai3 Snord115 Snord116 Sox4 Ssty2 Stard6 Svs3a Sycp3 Synpo2l Tcap Tcea3 Tfrc Tgtp1 Tmem53 Tmem86a Tmx2 Tnfaip8
Tnni3k Trdn Trp53i11 Vmn1r-ps79 Vmn1r112 Vmn1r114 Vmn1r132 Vmn1r142 Vmn1r149 Vmn1r151 Vmn1r152 Vmn1r157 Vmn1r158 Vmn1r159 Vmn1r165 Vmn1r93 Vmn2r28 Vmn2r33 Vmn2r34 Vmn2r42 Vmn2r43 Vmn2r48 Vmn2r51 Vmn2r85 Vmn2r86
Wif1 Zfp30 Zfp998
